Ikbkb Constitutional activation mouse GSE26410 sample 648
Mus musculus, Enrichr library Gene Perturbations from GEO

Study: GSE26410
Set type: genes differentially expressed after knockdown, knockout, mutation or overexpression of the named gene
Resource: http://www.ncbi.nlm.nih.gov/geo/

Up-regulated or higher (272):
A2m Acod1 Adgre1 Adra2a Adrb1 AF251705 Aldoc Alox12e Alox5ap Anxa8 Ap1s3 Arhgdib Arl14 Aspa Atp6v0d2 Atp6v1b1 AW112010 BC025446 Bhlhe41 Bok C1qa C1qc C3 Ca13 Ca2
Ca8 Cap2 Capsl Casp1 Casp12 Ccdc3 Ccl12 Ccl3 Ccl6 Ccr1 Ccr5 Cd101 Cd14 Cd200r2 Cd200r3 Cd300lf Cd33 Cd53 Cd55 Cd68 Cd74 Cd84 Cdo1 Ceacam10 Ces1d
Cfb Chad Chi3l1 Clca1 Clca2 Clec12a Clec4d Clec4e Clec4n Clec5a Clec7a Clic6 Clip4 Coro1a Cp Cpxm1 Cracr2a Csf3r Csprs Ctla2a Ctss Cx3cl1 Cx3cr1 Cxcl10 Cxcl15
Cxcl16 Cxcl2 Cxcl5 Cxcr2 Cxcr4 Cyba Cyp2f2 Cyp4f18 D730001G18RIK Dcdc2a Dram1 Dsel Dtx3l Egln3 Elf3 Epyc Eya2 Fat2 Fcer1g Fcrl2 Ffar4 Fgfr3 Frzb Fxyd5 G930009F23Rik
Gabrg3 Gabrp Galnt17 Gbp8 Gde1 Gdpd3 Gm5150 Gm7609 Gp2 Gpnmb Gpr137b Gpr65 Gpx2 Gpx8 Grid2 Gsdmc2 Gsdmc3 Gsta4 H2-Aa H2-Q5 H2-Q6 Habp2 Hcar2 Hcls1 Hexb
Hp Hpn Icam1 Idh1 Ifi47 Igfals Igfbp4 Igfbp7 Igkv6-20 Ikbkb Il1b IL1F9 Il33 Il4ra Itga2 Itgam Itgb2 Itgb6 Itprid1 Kalrn Kcnj15 Kcnq1 Kifc3 Krt14 Krt17
Krt7 Lcn2 Lgals3 Lilrb4a Lilrb4b LOC100038947 Ltb Ltbp2 Ly6d Ly6k Lyz2 Mab21l4 Mecom Mgat3 Mgp Mgst1 Mir223 Mmp12 Mmp23 Mmp3 Mmp9 Mpeg1 Ms4a4a Ms4a6c Ms4a6d
Ms4a7 Msln Muc20 Ncf1 Ncf4 Nedd9 Nfkb2 Nfkbia Nfkbie Nlrp10 Noxo1 Ociad2 Olfm4 Padi2 Padi4 Pdpn Pglyrp1 Pla2g7 Plbd1 Plek Plscr2 Pmepa1 Psmb8 Psmb9 Pxdn
Rab32 Rad51b Rarb Rasgef1a Rbm24 Rbp1 Reg3b Reg3g Relb Retnlg Ripply3 Runx1 S100a1 S100a8 S100a9 Scara3 Serpina3n Serpinb11 Sertad4 Sestd1 Sfrp1 Sfrp4 Sftpd Spp1 Slc16a12
Gda Slc25a48 Slc27a2 Slc34a2 Slc39a4 Slc60a1 Slco1a5 Slfn4 Smoc2 Sox2 Sp140l1 Srgn St3gal4 Steap4 Sult2b1 Tacstd2 Tank Tchh Tcim Tgm2 Tgtp1 Timp1 Tjp3 Tlr2 Tmc5
Tmem176a Tmem176b Tmem45b Tnf Tnfaip3 Tnfrsf1b Tnfsf10 Tnip3 Tns3 Trem1 Trf Ttc9 Tyrobp Ubd Ugt2b34 Vav1 Vcam1 Vsig1 Vtcn1 Wfdc2 Zfp36l1 Zfp599

Down-regulated or lower (327):
9130230L23Rik, 9530002B09Rik, Aass, Abca5, Abcb6, Abhd12, Abhd3, Abo, Acot1, Acot6, Acrbp, Acrv1, Acsl4, Acta1, Acta2, Actg2, Acvr1c, Adgrf1, Adgrf4, Adgrg7, Adh6a, Adhfe1, Adk, Agtr1a, Akap19,
Akr1b1, Aldh2, Aldh6a1, Ank, Anln, Anxa13, Apof, Arfgef3, Arhgef37, Asrgl1, Atp12a, Atp2c2, Atp6v1c2, AY761184, Azgp1, Bank1, BC005685, Bcat2, Bhlha15, Bmpr1b, C1s2, Cad, Cav1, Cbs, Ccbe1,
Cckar, Ccl28, Cdcp3, Cdh17, Cdh19, Cdh8, Ceacam2, Chodl, Chrna3, Cited2, Cldn8, Clic5, Cnn1, Cobll1, Copz2, Cpe, Crabp1, Creld2, Ctnnal1, Ctns, Cutal, Cyfip2, Cyp27a1, Cyp2b10, Cyp2j13,
Cyp3a57, Cyp3a59, D030018L15Rik, Dach2, Dbh, Dbt, Dcaf12l1, Ddc, Defb1, Defb10, Defb50, Degs2, Depdc5, Derl3, Des, Dmpk, Doc2b, E230001N04Rik, Egf, Ehhadh, Eif4ebp1, Elapor1, Enpp2, Epha3, Erlin1,
Fah, Fam3d, Fbp1, Fcgbpl1, Fgl1, Fkbp11, Fkbp5, Flvcr2, Fut2, G6pc2, Gabra4, Galnt18, Gap43, Gk5, Glb1l2, Glb1l3, Glrb, Gm14744, Gnmt, Gpr155, Gpr165, Gpr83, Gpt2, Grb14, Gsdma,
Gstk1, Gstz1, Gxylt2, H2-Q10, Hapln4, Hba-a1, Herpud1, Hhip, Hmgcs2, Hoxb13, Hpgd, Hspb6, Htr3a, Hyou1, Id4, Igkv8-19, Igkv9-120, Iglc3, Inmt, Iqgap2, Itih5, Itpk1, Kcnh2, Kif21a, Klf12,
Klf15, Kyat3, Lancl3, Lce6a, Ldlrad3, Lgi1, LOC433053, LOC637260, Lrat, Lrrc52, Magt1, Man1a, Map1b, Mblac2, Mboat2, Mcee, Mela, Mertk, Mfsd2a, Mgll, Mims1, Mme, Mrap2, Ms4a5, Msmb,
Mt1, Mt2, Muc19, Mug1, Mug3-ps, Mybpc1, Myh11, Myl9, Mylk, Myoc, Ncaph, Ndrg2, Nefl, Nkx2-6, Nkx3-1, Npy, Nr4a1, Nrap, Nrn1, Nudt10, Nxf7, Otud7a, P2rx1, Papss2, Pate14,
Pate9, Pbsn, Pcp4, Pde1a, Pde7b, Pde9a, Pdgfd, Pdzk1, Perp, Pgap2, Ggt1, Piezo2, Pik3c2g, Pirt, Pknox2, Plpp1, Pnliprp1, Ppp1r3c, Ppp3ca, Prlr, Proc, Prom2, Prph, Psca, Ptn,
Ptprt, Pycr1, Rab39b, Rab3c, Ren1, Rgs2, Rit2, Rnase1, Rnf149, Rspo2, Rtn2, S1pr3, Saa3, Satb1, Sbp, Scgb1b29, Scgb2b20, Scgb2b24, Scgb2b27, Scin, Scnn1b, Sdf2l1, Serpine2, Sfxn2, Sgms2,
Sgtb, Slc16a10, Slc16a7, Slc18a1, Slc22a1, Slc25a30, Slc26a3, Slc26a4, Slc30a10, Slc30a2, Slc37a4, Slc39a10, Slc5a3, Slc6a14, Slc6a2, Slc7a4, Slc7a5, Slc7a8, Slc9a2, Slco1a6, Slco4c1, Smgc, Snap25, Snrpn, Snx16,
Spc25, Spcs3, Spin2j, Spink1, Spink11, Spink5, Spink8, Spock2, Srd5a2, Stmnd1, Suox, Sval1, Sympk, Synpo2, Syt10, Sytl5, Tagln, Tcaf2, Tcaf3, Tex30, Tff3, Tgfbr3, Tgm4, Tgm5, Tmed3,
Tmem184a, Tmem45a, Tmem47, Toe1, Tox, Tox3, Tpd52l1, Tpm2, Tpmt, Trex2, Trpv6, Tspan2, Tspan7, Ttc7b, Uchl1, Upb1, Upk1a, Uso1, Usp16, Wars1, Wfdc3, Wif1, Xlr3b, Zbtb10, Zbtb16,
Zdhhc2, Zfp697
